# CPC002 HA1E 6H-brl 54443-10.0

Organism: Homo sapiens
Source: Enrichr library LINCS L1000 Chem Pert
Set type: genes differentially expressed after treatment with a drug or compound
Resource: https://clue.io/

Up-regulated or higher (134):
ABAT ABCA1 ABCC3 ACSF2 ADGRB3 ADIPOR1 AGPAT1 AKR1C3 ALDH9A1 ALDOA ATG9A ATP2B2 ATP5F1E ATP6V0C ATP8B2 AURKA BCL10 BMAL1 C2CD2L CCNH CD320 CD4 CES1P1 CLEC1B CNPPD1
CREB3L1 CTNNAL1 DCUN1D4 DUSP7 ECHDC1 EDA2R EID1 ELK4 ERC2 ESR1 ETF1 FBXO7 FERMT2 FOXM1 GDI2 GMFB GPER1 GTF2H2B GTF3A HHLA1 HRH4 HSP90B1 HSPA13 IFT122 IL17RC
IMPG1 ITSN1 KATNA1 KAZN KCND3 KCNK5 KCNK7 KDM4C KPNA6 KPNB1 LDLR LEF1 LIMCH1 MAPK14 NFATC3 NOP14-AS1 NPEPL1 NQO2 OGT PEA15 PGAP3 PIK3R3 PKLR PLEKHH3 PLOD2
PLP1 PLS3 PLSCR2 PLSCR4 PLXDC1 PLXNA1 PLXNB1 PODXL POLR2J POLR3F POP5 PPP1R14B PRPF18 PRX PTMA RAP1GDS1 REEP4 RFPL2 RFX1 RGS5 RIMS2 RNASEH2A RPA1 RPL18 RPL31
RREB1 SERPINB13 SERPINB3 SIGLEC8 SIKE1 SIRT3 SLC17A2 SLC22A1 SLC22A5 SLC29A1 SLC30A10 SLC38A6 SLC38A7 SLC3A2 SNAPC3 SNHG20 SOD2 SOX11 SPICE1 SPINK2 SPN SPPL2B SQLE SRC SRGN
SRPK3 SSTR3 SYNRG TADA3 TAFAZZIN TEAD3 TIMM9 TP53BP2 ZNF365

Down-regulated or lower (114):
- CCL18 (C-C motif chemokine ligand 18)
- PRKCQ (protein kinase C theta)
- GGCX (gamma-glutamyl carboxylase)
- BLVRA (biliverdin reductase A)
- ARID1A (AT-rich interaction domain 1A)
- EPB41L1 (erythrocyte membrane protein band 4.1 like 1)
- CPS1 (carbamoyl-phosphate synthase 1)
- BABAM2 (BRISC and BRCA1 A complex member 2)
- KLHL26 (kelch like family member 26)
- CYP4B1 (cytochrome P450 family 4 subfamily B member 1)
- ZNF862 (zinc finger protein 862)
- GUCY1B1 (guanylate cyclase 1 soluble subunit beta 1)
- VIPAS39 (VPS33B interacting protein, apical-basolateral polarity regulator, spe-39 homolog)
- NFE2L2 (NFE2 like bZIP transcription factor 2)
- RNPS1 (RNA binding protein with serine rich domain 1)
- JUN (Jun proto-oncogene, AP-1 transcription factor subunit)
- CELSR3 (cadherin EGF LAG seven-pass G-type receptor 3)
- ACRV1 (acrosomal vesicle protein 1)
- AMOT (angiomotin)
- ZNF821 (zinc finger protein 821)
- AFF1 (ALF transcription elongation factor 1)
- BBS7 (Bardet-Biedl syndrome 7)
- DICER1 (dicer 1, ribonuclease III)
- CASK (calcium/calmodulin dependent serine protein kinase)
- TANC2 (tetratricopeptide repeat, ankyrin repeat and coiled-coil containing 2)
- ITGA6 (integrin subunit alpha 6)
- ATG3 (autophagy related 3)
- NNT (nicotinamide nucleotide transhydrogenase)
- ASAP3 (ArfGAP with SH3 domain, ankyrin repeat and PH domain 3)
- CNPY2 (canopy FGF signaling regulator 2)
- SMG7-AS1 (SMG7 antisense RNA 1)
- IL1R1 (interleukin 1 receptor type 1)
- GULP1 (GULP PTB domain containing engulfment adaptor 1)
- B4GALT1 (beta-1,4-galactosyltransferase 1)
- GH1 (growth hormone 1)
- CSF2RA (colony stimulating factor 2 receptor subunit alpha)
- CPS1-IT1 (CPS1 intronic transcript 1)
- LHFPL6 (LHFPL tetraspan subfamily member 6)
- XK (X-linked Kx blood group antigen, Kell and VPS13A binding protein)
- CYSLTR2 (cysteinyl leukotriene receptor 2)
- AKR1C1 (aldo-keto reductase family 1 member C1)
- PIN1P1 (peptidylprolyl cis/trans isomerase, NIMA-interacting 1 pseudogene 1)
- ENPP1 (ectonucleotide pyrophosphatase/phosphodiesterase 1)
- TMEM164 (transmembrane protein 164)
- DNAAF2 (dynein axonemal assembly factor 2)
- ZNF783 (zinc finger protein 783)
- HNRNPA3 (heterogeneous nuclear ribonucleoprotein A3)
- ZNF83 (zinc finger protein 83)
- PIGF (phosphatidylinositol glycan anchor biosynthesis class F)
- UBE3B (ubiquitin protein ligase E3B)
- L1TD1 (LINE1 type transposase domain containing 1)
- HEBP2 (heme binding protein 2)
- RPP38 (ribonuclease P/MRP subunit p38)
- COCH (cochlin)
- ACKR4 (atypical chemokine receptor 4)
- ATXN2L (ataxin 2 like)
- DPYSL4 (dihydropyrimidinase like 4)
- DDX19A (DEAD-box helicase 19A)
- L1CAM (L1 cell adhesion molecule)
- DHRS2 (dehydrogenase/reductase 2)
- ACAA2 (acetyl-CoA acyltransferase 2)
- BBIP1 (BBSome interacting protein 1)
- DNAL4 (dynein axonemal light chain 4)
- RIGI (RNA sensor RIG-I)
- URI1 (URI1 prefoldin like chaperone)
- RFC5 (replication factor C subunit 5)
- B9D2 (B9 domain containing 2)
- KDM3A (lysine demethylase 3A)
- CYP2A7 (cytochrome P450 family 2 subfamily A member 7)
- KCTD14 (potassium channel tetramerization domain containing 14)
- FAM234B (family with sequence similarity 234 member B)
- PRKCD (protein kinase C delta)
- PTPRC (protein tyrosine phosphatase receptor type C)
- AGXT (alanine--glyoxylate aminotransferase)
- ZNHIT2 (zinc finger HIT-type containing 2)
- DDX49 (DEAD-box helicase 49)
- TDP2 (tyrosyl-DNA phosphodiesterase 2)
- DDX18 (DEAD-box helicase 18)
- CDC14A (cell division cycle 14A)
- CPOX (coproporphyrinogen oxidase)
- BEX4 (brain expressed X-linked 4)
- DMP1 (dentin matrix acidic phosphoprotein 1)
- MIR9-1HG (MIR9-1 host gene)
- APOE (apolipoprotein E)
- BSPRY (B-box and SPRY domain containing)
- CDC14B (cell division cycle 14B)
- ATP6V1D (ATPase H+ transporting V1 subunit D)
- CD7 (CD7 molecule)
- CFLAR (CASP8 and FADD like apoptosis regulator)
- ADAR (adenosine deaminase RNA specific)
- ARHGAP11A (Rho GTPase activating protein 11A)
- HPCAL4 (hippocalcin like 4)
- AP3S2 (adaptor related protein complex 3 subunit sigma 2)
- APEH (acylaminoacyl-peptide hydrolase)
- EIF2D (eukaryotic translation initiation factor 2D)
- SRCAP (Snf2 related CREBBP activator protein)
- DSCR4 (Down syndrome critical region 4)
- CYP2A6 (cytochrome P450 family 2 subfamily A member 6)
- C1orf21 (chromosome 1 open reading frame 21)
- SLC1A1 (solute carrier family 1 member 1)
- CENPE (centromere protein E)
- ABAT (4-aminobutyrate aminotransferase)
- CACNB1 (calcium voltage-gated channel auxiliary subunit beta 1)
- CD80 (CD80 molecule)
- CHAT (choline O-acetyltransferase)
- POU5F1P4 (POU class 5 homeobox 1 pseudogene 4)
- IL22RA1 (interleukin 22 receptor subunit alpha 1)
- BCL2A1 (BCL2 related protein A1)
- ARHGAP25 (Rho GTPase activating protein 25)
- C10orf95 (chromosome 10 open reading frame 95)
- CUL5 (cullin 5)
- IER3IP1 (immediate early response 3 interacting protein 1)
- CYP2R1 (cytochrome P450 family 2 subfamily R member 1)
- NOX1 (NADPH oxidase 1)
